# Cell-essential genes in A253

Organism: Homo sapiens
Source: BioGRID ORCS
Library: Human CRISPR Library v.1.1 (CRISPRn, knockout, Cas9)
Format: Pool, negative selection
Genes scored: 17995
Analysis: BAGEL
Hit criterion: Score.1 (Bayes Factor) > 0.0
Study: Behan FM (2019), PMID 30971826

Genes with a Scaled Bayesian Factor (BF) greater than 0 were identified as fitness genes (hits) for this cell line in this CRISPR screen. The modified BAGEL analysis computed gene-level BFs by the sgRNAs by averaging them instead of summing them. A 5% FDR threshold was used.

Hits (1237):
YBX1 WEE1 WDR1 VCP UBL5 UBE2I UBA52 U2AF1 POLR1F TRMT112 TOP2A THOC2 SRSF2 SRP54 SRP19 SNRPG SNRPF SNRPE SNRPD3 SNRPA1 SMU1 PRELID3B SF3B5 SF3B3 SF3B6
SBDS SARS1 RUVBL2 RRM1 RPS8 RPS7 RPS4X RPS28 RPS23 RPS19 RPS18 RPS15A RPS15 RPL7 RPL6 RPL5 RPL37A RPL34 RPL32 RPL31 RPL30 RPL23A RPL21 RPL18A RPL17
RPL15 RPL13 RPL12 RPL11 RPL10A RPA3 RPA1 RGPD6 RBX1 RBM14 RAN RAD51 QARS1 PUF60 PSMB3 PSMB1 PSMA6 PSMA5 PSMA3 PSMA2 PRPF38A PRPF19 PPWD1 POLR3B POLR3A
POLR2G POLR2F POLR2B POLR2A POLD1 PLK1 PLGLB2 PKMYT1 PHF5A PHB2 PHB1 PFDN6 PAFAH1B1 ORC6 NUTF2 NUP93 NSF NPIPA5 SNU13 NEDD8 NDUFC2-KCTD14 NCBP2 NARS1 CIAO3 MED6
MARS1 MAGOH MAD2L1 LSM5 LSM3 KIF23 ISCU IMP3 HMGCS1 H2BC15 H2BC7 H2BC3 GINS2 FAM86B1 ERVW-1 EIF4E EIF1AX EFTUD2 DYNC1I2 DTL DHDDS DDX54 DARS1 CTDP1 INTS11
CPSF3 CDK1 CDC27 BIRC5 BCL2L2-PABPN1 BANF1 AURKB ATP6V1A ATP6V0D1 ARIH1 ANAPC1 ABCE1 COPB1 NIP7 LSM2 ATP5F1A ECD RPS11 IARS1 POLR2D RPS12 DBR1 ATP6V0C RPSA RPL26
CDC16 RPL27A GTPBP4 ERH TANGO6 PSMA1 CSE1L USP39 MED11 RPAP1 COPS5 SUPT16H SAP30BP RFC5 CLP1 GRB2 PSMC4 DTYMK RPS21 UXT TONSL PRPF31 LONP1 TICRR RPL23
GINS1 WDR33 POLR2C CDC7 RPS20 KPNB1 SNRPD1 RRN3 CCT3 TSR2 SF3A3 ESPL1 EIF3B CCNK CRNKL1 SPC24 PCNA GNL3 SPC25 NUBP1 SRSF3 SEC61A1 KIN RPL19 MCM7
ALG1L1P RPS3 DDOST SDAD1 ARL2 SF1 KIF11 SACM1L RANGAP1 GSPT1 PRELID1 SUPT6H INTS9 RPL3 AARS1 CDK9 SNRNP200 POLR3K MED20 PSMA7 FARSB VPS28 GPN2 CHMP4B COPB2
DAD1 YJU2 POLR2K CCT8 DUT GTF2E1 ALG1 RPLP2 RPL24 NOP58 NUP85 HNRNPK HARS1 RPS16 RPA2 ATP6V1B2 PCBP2 INTS4 XAB2 PSMD11 SEC13 FBXO5 RPL8 POLR2H NVL
EEF1A1 WDR3 GTF2E2 MDN1 PRPF8 CHEK1 PSMD6 RPS14 RACGAP1 NUF2 TRAPPC3 CPSF2 YARS1 MAT2A SKIC8 DDX47 DDB1 EIF3A PSMB7 ANAPC10 EIF2S3 PSMC3 SSU72 POLR3H NIFK
GPN1 CTCF LSM7 PSMB5 CHMP2A SUPT5H CHAF1B RBMX MFAP1 CAPZB MCM3AP FAU DKC1 RACK1 SNRNP27 VARS1 PSMC6 NOP56 UBA1 RCC1 POLA2 PSMB6 ARMC7 MTREX MED14
ARF4 MCM2 PSMD12 NAPA EIF4A3 EXOSC6 TCP1 LARS1 CKAP5 ACTR10 PPIL2 SRSF7 TRNT1 POLR1B RPL13A MAK16 RPP14 RPL36 ATP6V1E1 NAA38 RPS27A ERCC3 RSL1D1 RPLP1 UTP15
EIF3I USP5 SART3 NUDT21 SNAPC3 RTF2 DHX37 EEF2 RRP1 GTF2B TOPBP1 TXNL4A SKP1 PSMA4 LSM4 CTR9 MCM5 SNAP23 XRCC6 MTBP CCT6A ZNHIT2 CENPC DENR NUP160
CIAPIN1 BCAS2 RPS24 KARS1 CDT1 AQR COPS4 PSMB4 SF3B4 KCMF1 KRR1 COPS6 COPA NOL10 HNRNPL GGPS1 RPS5 NRF1 URI1 CFAP298 RABGGTB EXOSC7 BRF2 WDR82 RIOK1
CDK7 KAT8 SYMPK EXOSC9 MED31 POLR2I INTS8 SDE2 IFITM3 TUT1 SNRPD2 WDR43 EFL1 RPL14 PFDN2 RPL38 ABCB7 RPAP2 RPS13 SNUPN PPP1CB CDC123 CNOT3 POLR2E TRAPPC8
CDC20 GINS4 SLU7 NEDD1 CCNA2 SPCS3 NSL1 HEATR1 VIRMA CHMP6 TARS1 MEPCE PPA1 MPHOSPH10 MCM6 TTC27 UBTF COPZ1 RBBP4 CARS1 CCT2 TTK RUVBL1 RPL18 PSMD14
EIF2S1 DONSON CDC23 PRC1 ATP6V1C1 RPLP0 HAUS3 RPS9 RFC4 POLR2L SRBD1 ACTL6A CDC45 TSLIG1 CLTC UPF2 SNW1 CENPN RBM17 EIF2B4 PTPN11 NUP43 ADAR UFD1 COPS2
INTS2 DDX3X BUB3 THOC7 EIF2B3 NAA50 DDX20 U2AF2 USPL1 DDX56 LCE1E NPLOC4 MED21 HYPK PGAM4 ANKLE2 SNAPC2 DEFB4A EIF3F HSPA8 ATP5MG GTF2A2 POP1 RPP38 TIMM13
MRPL45 AK6 H2BC9 SMC1A PCID2 PAM16 CDC5L NMD3 PPAN RSL24D1 LYRM4 HCFC1 H2BC11 NAA15 HAUS1 SF3A2 RRP15 SNAPC4 POLE2 SNAPC1 RPL4 H2BC4 ATP6V1D INTS7 MED28
BUD23 SEC61G CCT7 RPL36A GARS1 WDR75 PSMB2 POP5 NOP16 MZT1 RAE1 UBE2L3 ZCCHC9 SSRP1 MED17 GMPPB DHX15 NUP133 EIF3CL EIF3D SRSF1 TPR GRPEL1 IGBP1 TRAPPC11
IPO13 ELL PPP2CA CRCP WARS1 FBL POLR1C SAE1 RPP30 LCE1A RRP9 TOP1 EIF1AD CENPM COPG1 CINP MIX23 RRM2 VPS25 PNN UBB GTF2F2 TUBA1B CDC73 SNRPB
UTP4 TYMS ZNG1C PSMD3 H2AC15 TBCA RPF2 NCBP1 H2AC14 SMC6 DDX10 ENY2 SF3A1 TBCD PHAX CWC22 SYS1 DHFR SOD1 BMS1 RPL29 DDX18 RAD17 YKT6 VDAC1
RARS1 PMPCA CIAO1 NCAPG ARCN1 FIP1L1 PRMT1 ZNG1A AHCTF1 PWP2 MASTL RPL22 PMF1-BGLAP PTPN23 ATR FBXW11 SCFD1 SUPV3L1 TAF1A PPP1R12A TOP3A WDR12 CDK11A MAX RFC3
RPL7L1 RMP64 BYSL LCE2A PAK1IP1 DDX49 NRDE2 POM121C RAB6A COPE NSA2 CENPE UBE2M FARSA CDC6 UTP25 PPP2R1A RPL27 SMC4 PRPF38B DNAJC11 NOC4L UPF1 PDRG1 ISY1
H3-4 RPP40 U2SURP EIF3C RMP24 MCM3 POMP TIPARP UTP6 MYC NOP14 RHEB OPA1 TUBA1C PSMG4 PRPF4 RPS6 DHFR2 RHOQ PYROXD1 SPDYE1 POLR2M SMC3 GPS1 DYNC1H1
ELOB TNPO3 TMED10 CHCHD4 ALG11 SLC9B1 RAD1 ARFRP1 H2AC16 BRF1 DCTN6 PSMD1 URB2 SNRNP70 EIF2B5 OGT NLE1 MED7 PSMD13 ELOC FKBP1A GTF2H2C RAMAC HNRNPC LSM6
MCPH1 MTOR MFN2 POLD3 POLD2 THOC3 RBMX2 RCL1 LAS1L SNRNP25 729574 CENPK VTI1B WDR18 NOL9 RPS10 POLR3F FCF1 DHX8 FDX2 POTEI AFG3L2 ORC1 ITGB1 PMF1
NUP50 HAUS4 GUK1 IDH3A GTF2A1 DNAJA3 ZNF407 JTB ZPR1 POLE RPN1 EIF2B2 RNGTT TUBGCP4 PDCD7 SUDS3 RPL35A NSMCE2 KANSL2 SEH1L GTF3C2 MRPL34 PTTG1 PARL SPCS2
RIOK2 TAF1C IFNA4 ALDOA RGS13 TIMM44 LSM11 SRPRA POLR3C SNRPB2 NUBP2 RPAP3 TCOF1 COPS8 SRP72 RABGGTA CTAGE9 PRPF40A RBBP5 GTF3C1 GGTLC2 CLNS1A DUXA PDCD11 NUS1
SF3B2 PISD CCDC59 RNF113A FAM133B TOMM7 POC1B-GALNT4 ATP5PO UBA2 EEF1G AAMP THOC1 DSN1 ALYREF THAP5 SSX2 TIMELESS FAAP24 CCNB1 LUC7L3 EIF2S2 ATP5F1B DHX9 WBP11 WDR46
KRTAP4-11 PES1 GTF2H1 SPDL1 H2AB1 POP7 NUP214 COX17 TIPIN PRR13 COX19 MED27 RAD21 USP17L5 KRTAP9-4 ALG2 IK AFG2A WDR55 NUP98 EIF5 NUP54 PCBP1 LIMS3 TPX2
GOLGA6A FSAF1 ABT1 ATP5PD RBBP6 SUCLA2 TBP CPSF6 SSB RNMT MAP1LC3B RRP7A ATP5F1D SMC5 CCT5 SMNDC1 C19orf53 HNRNPH3 BET1 ATP5PF MRPS10 SENP6 GBF1 POLA1 GPKOW
DHX16 TOMM22 TFIP11 EAF1 YWHAE PSMG3 UBE2V1 MMS22L ATP5MGL EEF1B2 VPS52 AKIRIN2 CHAF1A SCD NELFCD RBM8A CDC37 EXOSC2 SAMM50 NOC2L EXOSC4 ZWINT ACLY PREB WDR70
H2AC17 KIF4A PNPT1 BUB1 SF3B1 HIKESHI ZBTB11 LIN9 SNRNP35 UTP11 EIF5A ANKMY2 PRKAG1 RPRD1A NUP205 TRRAP TUBG1 NDC80 RBM25 WDR5 NHP2 POLR1A TP53RK CRLS1 NKAP
ATP6V1G1 BNIP3 ILF2 LLPH PLRG1 SIN3A FCGR1BP RASA4 PSMG2 IQCB1 DDX59 YJU2B ATP5F1C RNF4 GINS3 SMS ANAPC5 USP18 PRKRIP1 PPP1R2 NOP10 ZNF98 PSMC1 LCE2C RAD9B
RNF24 MRPL16 MRPS5 XRCC5 NDUFB3 LSM10 UFC1 POP4 PDCD2 CMPK1 SLC35B1 SRSF10 NPAT RFC2 ATP2A2 H2BC13 PABPN1 EIF1 NELFB NAA10 ERCC2 VMP1 NAT10 NCAPH ZNF486
LCE2B H2AC6 TSR1 SLC7A6OS CTNNBL1 SPOUT1 FAM32A CRIPT RNPS1 CRKL ZBTB41 TTC1 TXN SLC25A3 CACTIN TPT1 BANP CIAO2B DYNLRB1 ATP6AP2 WDHD1 POTEJ SLBP XRN2 DNAJC17
CYP3A43 9142 PRAMEF6 WDR36 PCMTD1 GTF2F1 ZNF431 INCENP TM2D2 INTS3 PRKRA ACTG1 LAMTOR3 RRP12 GEMIN8 PSME3 DBF4 HINFP NUCLEOLIN SMARCA5 RPL35 KRTAP4-2 MRPL57 NPM1 MRPS14
INTS1 NOL7 BACC1 WDR25 H2BC6 ARPP19 CDC42 ARHGAP11A EIF4E2 CCNYL1 TRIAP1 TARDBP PPIA ISCA1 PPP1R8 PPP1CA NRDC ATP6V1F IMP4 HYOU1 KRTAP5-6 EXOSC3 ATP6V1H TOMM40 NOPCHAP1
DNAJA1 TINF2 UBE2NL NUP42 PSMD2 SRCAP ZMAT2 ZNF492 GOLGA8M STX18 THOC5 MED18 SRPRB FAM133A POTEE MED29 AP3S1 CFL1 DEFB129 NOL8 PFDN1 MCM4 POTEM NOL11 CENPW
DTWD1 DDX23 PRPF6 MRPL39 WDR73 PCF11 TMA16 BCL2L1 SLC39A7 ARHGAP35 MRPS18C ACAP2 RCOR1 CHERP MRPL10 TFB2M VNN2 METAP1 SPANXN2 CIAO2A GTF3A TEX10 NOP9 DSCR4 IMMT
LTV1 KLF16 POLR1D CHMP7 ANAPC4 MED30 OLA1 SLC25A40 ERI1 SFPQ ALG13 PLK4 UBE2D3 TRAPPC5 LCE1F NOL6 TAF1B RCN2 XAGE3 SRP68 EIF3J RMI1 THAP1 SRP9 ELAC2
HNRNPM HNRNPA3 DIS3 SUB1 ISG20L2 MAGED4B UBAP1 LETM1 KIF14 PAICS HSCB AGR3 PPP1R11 IFNA5 PARP11 UTP14A PAF1 NSMCE3 EIF3G CASP3 PPP1R7 FERMT3 MTPAP TRAPPC2 TRIM49
EXOSC5 TMEM167A NFYB ACO2 PTMS PIGW TMEM183A RBM22 NAE1 DAP PPP3CB CSNK1A1 CHCHD3 CSTF3 COX7B CNOT1 UQCRFS1 DDX41 IL2RA LCE3D EXTL2 MPPE1 PELP1 STX4 PPIAL4G
RFC1 AKR1B15 CAAP1 RANBP2 IPO9 SFTA2 SMC2 ICE2 WWTR1 PGGT1B BUB1B ZNF782 MYBBP1A RPRD1B BUD31 ATP6AP1 MT1E NRAS CDCA8 H2AJ GNL3L FAM91A1 SPANXN4 TUBGCP5 RFT1
FAAP20 DNAJC9 GNL2 TMEM242 TSG101 HSPE1 FXN CLPB CD9 UBE2H TOMM20 EIF4B GPHRA ZBTB17 UQCRQ EIF1AY UBE2D2 SON ALG5 TUBG2 ZNF212 RAC1 COX20 TWF1 SLC4A7
FAM25A RSPH9 TPRKB NUCKS1 NELFA METTL16 MPRIP UGT1A8 PLA2G10 TIMM17A AP2S1 UBA3 ZC3H8 BOP1 NUP107 RBMXL1 CNTNAP3B KCTD9 CCDC172 VPS37A FOSL1 MCM10 TRAIP GOSR2 ANAPC11
POLR1H TFAM ELP2 SRFBP1 ATP5MJ KISS1 SETD1A NDUFB9 LIN52 ZNF236 SCAF1 H2BC26 GABPA AATF TUBGCP3 TCEAL9 HNRNPH1 EXOSC8 MRPS22 IDI1 H3C14 PSG2 CLSPN SCGB1C1 HSPA5
RPS29 DDX52 BRIX1 GPN3 ATXN10 GGTLC1 CHMP3 BOLA3 DEFB103A SLC25A33 PNO1 NGDN

Cells: A253 (Salivary Gland Cancer Cell)
Setup: Timecourse, 14 Days
Phenotype: cell proliferation
